Gene list: felodipine-2433
Species: Homo sapiens
Database: Harmonizome dataset CMAP Signatures of Differentially Expressed Genes for Small Molecules
Set type: small molecule perturbation
Association: gene-small molecule associations by differential expression of gene following small molecule perturbation
Measurement: gene expression by microarray

Increased expression (99):
KCNS1, ANGPTL2, CRYGD, SYDE1, CYP17A1, SPTBN2, VPREB1, HTR5A, MYO15A, UGT2B15, H3C2, DDX28, SOCS1, FMO5, HOXB3, METTL16, HOXB9, CPN2, CASP5, TLL1, LILRB3, CDH2, BRS3, UTP14A, CNGB3,
MORN1, KCNN1, GPT, PPFIA3, APOBEC1, KIF1A, ALG12, PKD1L1-AS1, PPP1R26, FGF17, MAPK7, SEMA6D, RRAS2, DSCAM, PLPPR1, HDLBP, NOVA2, TJAP1, SIGLEC9, OAS1, TAF6L, GSTA3, THBS1, ATP13A2, CCDC85C,
CFAP69, PLCH1, RHO, XDH, KRT19P2, CCL13, SEC61A2, H2BC8, BAGE, ALOX15B, IGFBP3, MTUS1, FOXD2, AMDHD2, SLC16A3, DCLK2, GABRR2, ZFHX2, MYO6, OPRM1, SEMA6A, NUP214, DRC4, FTH1, SLC9A3,
SLC28A1, SLC2A8, ERN1, RIMS2, VHL, ZFYVE9, BCAS1, F11R, FCMR, ABL2, IFITM1, SUGCT, BMP7, TTLL7, SORBS3, SMR3A, HOXA1, AFF3, LINC00652, TAT, CRABP2, NR4A3, LILRB2, CACNG1

Decreased expression (99):
ACTR8 ADAMTS1 ADGRA3 ADRB2 AIRIM ANKFY1 ANKRD28 BAHCC1 BICRA BMAL2 BRMS1 CAPRIN2 CCNA1 CD2AP CDADC1 CHRNA5 CHST12 COQ6 COX16 CTNNBIP1 CWF19L1 CXCR2 DENND4C DHRS11 DHTKD1
DIXDC1 EMID1 ENAH ENO2 ENO3 ENPP2 ERCC4 ETAA1 FBXL6 FOSB GABRA2 GIPC1 GPR18 GUSBP3 HCAR3 HERC3 HERC6 HSPBP1 IMPDH1 KAT2A KLHL28 LINS1 LOC100287590 LOC202181 LRP5
LRRC20 LRRK1 LZTS3 NCS1 NFE2L3 NPIPB15 NSD1 OR7E156P OVGP1 PARP16 PCSK7 PDGFD PIK3R2 PIK3R5 PLEKHM2 POLR1F PPM1G PRKAR2B PRMT7 PRRG1 PRRG4 PRSS53 RGS2 RHOBTB2 RPA4
SARS2 SLC2A9 SLC39A4 SMUG1 SPATS2 STEEP1 STIMATE TBC1D4 TCTN1 TERT TET3 TGFBRAP1 TIMM50 TMEM209 TNRC6B TRAF1 UTP20 VPS37B WDR62 WDR76 XPNPEP3 ZNF345 ZNF76 ZW10
